Organism: Homo sapiens
Source: Enrichr library LINCS L1000 Chem Pert
Set type: genes differentially expressed after treatment with a drug or compound
Resource: https://clue.io/

Up-regulated or higher (19):
- CFI (complement factor I)
- SULT1A1 (sulfotransferase family 1A member 1)
- PTEN (phosphatase and tensin homolog)
- PDGFRA (platelet derived growth factor receptor alpha)
- FOXO4 (forkhead box O4)
- RAB31 (RAB31, member RAS oncogene family)
- LDLR (low density lipoprotein receptor)
- HPGD (15-hydroxyprostaglandin dehydrogenase)
- LIMCH1 (LIM and calponin homology domains 1)
- RALGDS (ral guanine nucleotide dissociation stimulator)
- GLRX (glutaredoxin)
- OPN3 (opsin 3)
- HNMT (histamine N-methyltransferase)
- DUSP6 (dual specificity phosphatase 6)
- SCD (stearoyl-CoA desaturase)
- SLC6A14 (solute carrier family 6 member 14)
- VEGFA (vascular endothelial growth factor A)
- ALDOC (aldolase, fructose-bisphosphate C)
- GPX2 (glutathione peroxidase 2)

Down-regulated or lower (8):
ANPEP CDC20 CDC6 CENPU FOSL1 GCH1 NIBAN1 SERPINE1

Gene list: LJP005 MDAMB231 24H-dasatinib-0.04
